Silenced gene: TANGO2
Species: Homo sapiens
Database: CM4AI KOLF21J CRISPRi Gene Perturbation Atlas, Harmonizome

Up-regulated genes (260):
ABHD15, ACE2, ACKR2, ACKR3, ACP7, ACTL10, ADA, AGTR1, AHSP, AKR7L, ALOX12, AMER2, ANKRD55, ANXA10, APOB, APOBR, ARHGAP15, ARHGAP20, ARHGDIG, ASCL2, ASIC3, ATOH7, ATP12A, AZU1, BAAT,
BEAN1, BTK, C15orf62, C17orf114, C17orf67, C17orf78, C1orf146, C1QBP, C4BPA, C6orf118, C7, CACNG3, CADM3, CAND1, CASP4, CCDC92, CCL5, CCN3, CCR9, CD160, CD52, CD5L, CD8A, CDCA7, CDH5,
CDKN2A, CFAP107, CFAP144, CFAP157, CHML, CHTOP, CLEC4A, CNDP1, COL15A1, COL4A3, COL8A2, COMP, CPSF4, CPSF4L, CSNK2A3, CST7, CXCL14, CYB5D1, CYP2A13, CYP2C19, CYP2E1, DBX1, DCAF13, DCT, DEFB1,
DNAJC22, DND1, DPRX, DUOXA1, DYNLT3, EIF3C, EMCN, ERGIC3, FAM167B, FAM3D, FAM90A26, FANCG, FGF6, FIBIN, FOXC1, FRK, FRMPD1, FXYD2, GABRA6, GBP3, GBP6, GDF6, GPR45, GPR6, GRM6,
GTF2A1L, GTF3C4, GZMM, HAL, HCN1, HJV, HLA-DPA1, HNF4A, HPR, HS3ST6, IFNE, IFRD1, IGF2BP2, IL26, IL5RA, IL6, IRF7, IRX1, ITGA10, ITGA11, ITGA9, KCNA6, KCNV1, KIAA0586, KLHL6,
KLK11, KLK13, KLK14, KLK6, KRABD1, KRT80, LBX2, LCNL1, LRRC10B, LRRIQ3, LRRN4CL, MAGIX, MANEAL, MAP1LC3B, MAPK3, MAPRE1, MARCHF4, MCRIP2, MED28, MESP1, MGAT4D, MOB4, MORN5, MPP4, MS4A13,
MSTN, MSX1, MYL11, NANOS3, NLE1, NME5, NMUR2, NOL8, NOTUM, NPIPA8, NPY5R, NR4A3, NT5DC1, NTF4, NUDT18, NUTM1, NXNL2, OC90, OCA2, OOSP3, OPRL1, OR2AG1, OR56A3, OR56A4, OR56B2,
OR9H1, P2RX2, PARVG, PAX5, PCDHA7, PDE6B, PDE6C, PDZD2, PGA5, PHOX2A, PITPNM1, PKP1, PLA1A, PLAGL2, PLEKHA3, PNMA8B, POLG2, POU4F1, PPP1R27, PRCD, PRSS33, PSMA8, PTGER2, RASGRF1, RERGL,
RNF26, ROPN1B, S100B, SAG, SCN2B, SELENBP1, SERPIND1, SHISA3, SIAH3, SIDT2, SIGLEC15, SIGLEC7, SLC18A1, SLC22A14, SLC25A41, SLC25A44, SLC6A17, SLC7A13, SPAG4, SPINK14, SPMAP2L, ST18, STAT1, STK24, STOML3,
SULT1A2, SULT1A4, SUN3, SYMPK, SYT15, TAPBPL, TBC1D23, TBC1D26, TCN1, TDO2, TDRD9, TEX19, TM4SF19, TMEFF1, TMEM151A, TMEM82, TNFSF10, TREML1, TRPC4, TSGA13, TSNAX, TSPAN16, TUBA4B, UBR5, USP39,
VPS13C, VWCE, WAC, WFDC13, WNT8B, XAF1, XPNPEP2, YIPF7, ZC3H12D, ZNF217
